BRD-K84762162_-666_MCF7_6.0_h_10.0_um
Homo sapiens, Harmonizome dataset LINCS L1000 CMAP Signatures of Differentially Expressed Genes for Small Molecules

Set type: small molecule perturbation
Association: gene-small molecule associations by differential expression of gene following small molecule perturbation
Measurement: gene expression by L1000 assay

Increased expression (60):
PTX3 HBEGF RIOK3 TWIST1 EPHA2 AKAP8L 1060P11.3 PLAC8 BASP1 GSE1 FAS IGLJ3 IGHM CLCA4 NOTCH1 GPX3 TCIM COCH KLK10 KLK11 TIGAR CDKN1A ATF3 RRAD ADGRL2
SLC7A5 ABHD4 SESN1 MAFF PDGFA DDB2 BTG2 SLPI ATP2A2 TSPAN8 DST CSNK2A2 BAX DDX3Y ANXA2 ZMAT3 FOSL1 FABP5 IGHD GAL ATP1B1 YBX3 CAV1 COL4A5 MYO6
EIF1AY PPL MTA1 IGLV3-19 MLLT11 PLAUR TMEM255A GADD45A FBN2 AGR2

Decreased expression (53):
ABLIM1, ADIRF, ANPEP, APBB2, AUTS2, CA12, CD200, CTBP2, CXCL12, DAB2, FAR2, FGFR2, GATM, GPR137B, H2BC8, H4C3, HEY1, IFI6, IGFBP5, ISG15, KANK1, KDELR3, KLF4, KLF6, KLHL9,
LAGE3, LAMP5, LYZ, MAN1A1, METRN, MFAP5, MT1F, MX1, MYC, NTRK2, OAT, PLAAT3, PLAAT4, POLG2, RGS1, RHOB, SCD, SH3BGRL, SLC3A1, SOX9, SPINK1, THBS1, TLCD3A, TPBG, TRPS1,
UGT2B28, VCAM1, XYLT1
